# Infigratinib_NCI-H1573

Organism: Homo sapiens
Source: Harmonizome dataset Tahoe Therapeutics Tahoe 100M Perturbation Atlas
Set type: drug perturbation
Association: gene-drug perturbation associations by differential expression of gene following drug perturbation
Measurement: gene expression by RNA-seq

Infigratinib perturbation in NCI-H1573 cell line (Tahoe Therapeutics)

Increased expression (100):
EGFR, HSP90B1, LDHA, GRAMD1B, ASPH, PHLDA1, PKM, MCL1, SMAD3, ENO1, SLTM, GCLC, LOC112694756, MYOF, CXCL8, ARIH1, THSD4, SEMA3C, CYP24A1, ERO1A, ERRFI1, CANX, HIVEP2, PM20D1, TBC1D22A,
DSCAM, INTS6, MYH9, DOCK5, DNAJC3, PLEC, TXNRD1, CES1, PDE4D, PABPC1, HOMER1, SPAG9, TOP1, PCBP2, LRBA, CEMIP, ZNF638, KCNMA1, SMYD3, FNDC3B, ELL2, AGO2, TMTC2, HNRNPA2B1, CTNNA1,
APLP2, AHNAK, RAD51B, CAPZA2, BCAR3, HUWE1, DYNC1H1, GBE1, RNF213, FAM13A, NPM1, GOLGB1, RALGAPA1, HNRNPA1, GPRC5A, ANO6, PGK1, AGAP1, USP34, DOCK1, EXT1, HYOU1, MAP7, IMMP2L, SIK3,
NQO1, DNAJC5, TNFAIP8, CALR, SLC9D1, SAMD4A, MACF1, STAT1, PYGL, LGALS12, USP9X, GPHN, TRIP12, SOD2, MYO1E, SHB, ARRDC3, DSPP, FZR1, RIMS2, PPP6R3, TRAPPC9, TPM3, VMP1, ZSWIM6

Decreased expression (100):
TMSB10, HSP90AA1, TPT1, LAMC2, CEACAM6, GAPDH, ACTG1, CEACAM5, CAV1, AKR1C1, RPL35A, MYL12A, FTL, PHLDB2, CST3, CD55, EGR1, S100A10, H1-0, LAMA4, OSMR, LMO7, ZMYND8, ACSL3, LAMB3,
SLC38A1, RAB27B, RPL34, PTMA, STC1, ATP1B1, RPS24, NDRG1, MT2A, HMGA1, CALM1, MT1X, GNAS, ANKRD12, HSPA1A, GULP1, SCEL, CSTB, YWHAB, PTPRM, S100A9, HSPH1, MYL12B, PTGS2, RPS3,
S100A11, RPS21, RPS25, HSPD1, PRRC2C, ARPC2, RPS6, HLA-B, SPTSSA, NPC1, RPL11, SERF2, PFN1, SMIM31, RPS27A, PERP, AREG, CCNI, TMBIM1, RPL37A, ARPC1B, S100P, WSB1, S100A6, KRT19,
WASF2, RAB7A, UQCRB, NT5C2, LRRFIP1, RPS13, RPL9, RPL36A, CIB1, RPS19, SH3BGRL3, COX4I1, MKNK2, MYO1D, SEC61G, BTG1, BLZF1, IER3, SERPINB1, CP, RTN4, SERPINE2, MIDN, ID1, HSPE1
